# BRD-K98455041

Organism: Homo sapiens
Source: Harmonizome dataset LINCS L1000 CMAP Chemical Perturbation Consensus Signatures
Set type: small molecule perturbation
Association: gene-small molecule associations by differential expression of gene following small molecule perturbation
Measurement: gene expression by L1000 assay

Increased expression (196):
MMP12 SLC26A2 RCBTB2 ENTPD1 COMMD8 CD58 MID1 ATF1 TMBIM4 RHOB ANGPTL2 ERGIC2 ZKSCAN1 ZFHX3 PPP1CB EFCAB11 CHD9 FBN2 SOBP FAIM RBM3 NDUFAF4 CYP26B1 MRPS15 ERAP1
LYRM9 HFE GLB1L GATC CYP4F2 SREK1IP1 RXYLT1 ENPP2 MRPS18B SEC23A CCDC91 MICU2 GTPBP8 SOS1 XPNPEP2 CKAP2 MXD4 KIF5B RNF170 TMEM106B MPHOSPH8 C10orf95 MAGEH1 RMDN1 DENND5B
OPA3 TMEM14A LPAR6 CALD1 PIBF1 UBA3 HES1 F2R SUPT3H YEATS4 LPP LYRM1 ETV1 ARHGDIB KCNK1 ARL5A DMAC2L PRKAG1 ADGRE2 DNAJC15 HOXA7 UEVLD B9D1 RB1 PIK3C2A
KLHDC2 PDHX ADH5 SNAP25 NUP37 ADGRG1 ERC2 MAGEA11 CYP3A5 ZNF12 HCCS S1PR1 SDHAF3 NPR3 MCAM IFT38 SPSB1 SIX3 RAB31 MTSS1 CCNC IGF2BP3 LYRM2 POGLUT2 ZNF652
PDE3B EEA1 TRIOBP TSPAN31 PDE3A KIF23 GNS WFDC1 MRPS31 SNCAIP NKX6-1 RAB29 ARHGEF3 SPRR2B CAT ABHD6 PKLR LMX1B FABP6 ZMAT3 TWF1 BBIP1 DIXDC1 CIAPIN1 MATN2
PPP1R11 RAB21 POM121 ASB9 IER3 PLCB4 USP14 WNT5A PPIA ZNF91 MOCS1 SCAF11 PLA2G4A ATG5 PSMD7 XRCC4 EYA4 WNT2B TXNDC15 PTPRCAP DEFB4A COG7 MRPL57 HIF1A AASDHPPT
DNAJC24 LIAS MAP2K6 TBXAS1 PYROXD1 ATPAF2 RMND1 ALDH4A1 WNT8B DGCR6L SPON2 CCNH RBBP9 KCNJ8 RHO RAP1B ZNF423 FNTA DSG3 CLPX CYB561 OSMR CARMIL1 TMEM165 PTGER4
YAF2 CYP17A1 DSPP NUDT6 IL21R PFDN4 GNG10 LIMS1 NDN APOBEC3F HTR3A TNFSF10 DERA ITFG1 CRIPT OCA2 SUCLG2 SPOCK3 SULT1E1 NDRG4 CD86

Decreased expression (278):
CCT3, TTC4, RAF1, TRIP12, RECQL4, SRF, ITGB5, TYK2, PRPF3, APLP2, EI24, TRAF2, TUBG2, CDC25A, USP21, COX8A, JAK1, NME1, YBX1, EXT1, SUPT16H, HBS1L, CSNK2A1, LPAR2, SMG5,
B4GALT3, RPAP1, PDHA1, CA2, MAP2K1, CORO7, SMG8, SUPT5H, DLG3, DNMT3B, NPLOC4, PHGDH, PFKFB3, SSRP1, ILF3, KLHL25, DIAPH1, POLDIP3, PIK3R5, PRUNE1, TFIP11, UBA1, SLC1A1, SLC7A5, MARS1,
S100A14, DHX9, ARCN1, DENND4B, ESRP2, CDT1, CASC3, ZNF862, ZDHHC7, CTNNBL1, RTN3, NUCLEOLIN, MEF2D, ENO1, IQGAP1, MKRN2, ARHGAP17, RNF10, NUP188, NOTCH2, NRDC, BECN1, AHSA1, PFKP, FOXJ3,
CER1, SLC39A14, COASY, SART1, SCAMP3, HDLBP, CNOT9, ADD2, AARSD1, GUCY2D, RPS6KA6, CPSF1, CNNM4, INF2, RECQL5, TOP3B, FXR2, AZU1, LINC03124, CDK5RAP1, NASP, ASIC3, EPHB6, FARP2, ERCC3,
M6PR, PFDN2, RRAGA, CHST8, URGCP, PASK, CCDC93, PRCC, POLR2L, LRRC14, DGKD, FOSL2, AZGP1, GCC1, CLDN8, ATP1A1, ZNF142, PSME3, RNASE2, SMARCAL1, SMARCA4, SLC22A17, TMEM109, GRWD1, DPAGT1,
ECM1, MTHFD1, MCM3AP, NUP133, RBCK1, FOXH1, EHD1, CHIA, TRAK2, SLC26A4, PPME1, MAP2K3, RAB17, AARS1, SLC35B1, MFN2, ACAD8, ASB1, ZBTB40, YKT6, TIMM22, HDGF, PODXL, EIF4A3, PPP1R3C,
RBM23, LRAT, SNF8, LTBP1, IGHMBP2, CHAF1A, SMPDL3B, NEDD8, CGREF1, POU2F3, BTBD18, EIF4EBP2, DUS1L, PSMD1, BTC, MYL7, CCL15, GLOD4, GSPT1, ARIH2, RNF40, HAX1, IFNA10, ZFY, SCTR,
STK25, DHX29, STYK1, MMP28, TUBG1, CRMP1, DCX, CXCL12, MAP2K5, SAE1, SART3, RIGI, ELK1, HNRNPU, GLB1L2, NR3C2, CDKL5, MIER2, KNL1, PLA2G15, SIRT7, PWP2, BACH2, MYB, HNRNPM,
CHRNE, CACNG1, RSAD1, TMEM147, KCNK7, AREL1, HNRNPA2B1, SF3B2, TCP1, PRDX1, MYBL2, CYP26A1, FAU, SLC7A1, HECTD3, BMP7, BANP, GCN1, RNPEP, AATF, CALCOCO2, NPY1R, PTPRT, CARS1, ABCF3,
PCSK7, C1orf35, ZBTB14, CARS2, KDM4A, DGKE, ARAP1, SCUBE3, XBP1, FYCO1, FAM20B, IL3, SND1, UQCRC1, UBE2C, WRN, OTUD4, SIDT1, PPP1R7, CCT8, ZNF574, TACC3, COG4, FUS, ART1,
MLH1, CNP, ADARB1, FOCAD, GAN, PKMYT1, POGK, TADA3, YARS1, ST14, SNRNP70, MRC2, PPP1R14B, SNIP1, CELSR3, EP400, DPF1, KLF8, ADAR, PLXNA2, PPP2CB, PSMB5, ATP6V1B2, MTMR10, ZNF208,
UBE2Q1, RPS2, SOX11
